Organism: Homo sapiens
Source: Enrichr library LINCS L1000 Chem Pert
Set type: genes differentially expressed after treatment with a drug or compound
Resource: https://clue.io/

Up-regulated or higher (104):
AAGAB, ABHD6, ABI2, ACSF2, ADCY2, AGPAT1, ALDH9A1, ALDOA, ANKRD12, APBA1, APMAP, ARHGAP35, ARID4B, ARPC2, ATP6V0A1, ATXN10, BBIP1, BTF3, CAPN10, CARD10, CCHCR1, CCR1, CD81, CDH3, CEBPZ,
CEP97, CES2, CLEC1B, CLN3, COPS7B, COPS8, DLEC1, DNM1L, DNMT1, DTNA, DTX2, EMG1, EP300, FAM234B, GFAP, H2BC8, HAVCR1, HDC, HLA-DRA, HTR5A, IFT122, IGF1R, IL16, IL22RA1, INF2,
INSL3, INTS9, ITSN1, KAZN, KBTBD2, KCNJ12, KCNJ5, KCNMA1, KLHL9, L1CAM, LHCGR, LOX, MALT1, MARS1, MLN, MTF2, NCR1, NEMP1, NPHS1, NPY, NR0B1, NR0B2, NR4A3, NRXN2, OGFOD1,
OTUB1, P2RY14, PARD3, PNLIPRP2, POLR2I, POU3F3, PPID, PPP1R14B, PTPN21, QKI, RBKS, RRAGA, SFRP1, SPAG16, SYNRG, TDRD3, TESK1, TM4SF1, TMEM230, TNS1, UBR7, UFM1, ZNF329, ZNF783, ZNF787,
ZNF79, ZNHIT2, ZNHIT3, ZNHIT6

Down-regulated or lower (67):
DCT, GFER, ABCC8, BTBD3, PSMD10, CCR9, ATF4, CCDC186, EEF1D, PAPPA2, GCAT, BATF, ECEL1, ABHD2, DHX40, MRPS2, ITGB4, FKBP4, CD4, CCDC81, NIPSNAP1, HYOU1, ABCC6, CSH1, EPHX2,
ANAPC5, APEH, HNRNPH2, CEP170, FH, SKIC2, BBS4, MLEC, BMP2K, PSMC6, CDK10, CASP10, CACNG4, PRB1, CAPRIN1, CD3G, CTRB2, ANXA11, MAN2B1, DNAJC22, DHRS2, PTGDR2, DNTTIP2, C2, DTNB,
H3C11, AK2, NTRK2, ASIC2, ARID4A, MROH9, TEX41, UBE2L6, HNRNPH3, TBP, CAPNS1, CDC6, GNRHR, LHPP, FAM193A, HCG4B, TNFRSF4

Gene set: CPC006 SW480 6H-pp-30-11.1
